Organism: Homo sapiens
Source: Harmonizome dataset Tahoe Therapeutics Tahoe 100M Perturbation Atlas
Set type: drug perturbation
Association: gene-drug perturbation associations by differential expression of gene following drug perturbation
Measurement: gene expression by RNA-seq

Increased expression (100):
INTS6 SQSTM1 ABTB2 ZSWIM6 HIVEP2 RPL31 FTL RPS8 TPT1 BRD2 APLP2 HERC4 ACTG1 VEGFA RPL35A SMAD3 RPS6 TGM2 RPS29 GOLGB1 RPL37A TJP1 NEDD4L AGAP1 WNK1
EIF1 C3 LMO7 HSP90AA1 TPM4 PABPC1 RAB7A EEF2 NAV2 SEPTIN9 RABGEF1 NUFIP2 RPS10 TIMP2 RPS23 RPS13 FLNA PLEC FMNL2 ABHD3 DNAJA1 SLC2A1 HLA-A HSP90AB1 RPL7A
NDRG1 PPP6R3 POTEF SPTAN1 CRIM1 RPS17 RPS25 TBC1D8 PPP1R13B CTBP2 RIMKLB SHB GBE1 SPTBN1 SAMD4A RPL13A MACF1 RPS27A BRD4 ITGA3 SHANK2 SVIL FAM107B RPL37 N4BP2L2
JUP KTN1 RPS12 ATP1B3 PTMA LOC102724023 RPL23 HDAC9 MYH9 FBXO11 POLR2A KDM2A EFNB2 PSEN1 UBAP2 LRRC23 EIF4A2 ATXN1 FN1 BPTF SIPA1L3 RPL28 HNRNPC ZNF638 EGFR

Decreased expression (100):
LAMA4, TMSB4X, NPEPPS, LY6E, DSG2, GAPDH, ITGA2, TMSB10, KRT19, OSMR, CD2AP, TMEM123, HIF1A, ITGB1, PARP14, HSPA5, PLAT, S100A6, PGK1, H1-0, PTBP3, DLG1, B4GALT5, IFI27, SYNGAP1,
HS3ST1, LAMC2, EPS8, JMJD1C, MAL2, FAM3C, MYL12B, AHNAK, ARPC2, SERPINB1, CBX3, TM4SF1, MT1X, ANLN, RPS21, TNFRSF21, TNFSF10, NUCKS1, NAMPT, TXNIP, B2M, F3, ITGA6, MT2A, RAD21,
EPCAM, FCHSD2, CTNND1, HMGB2, ERO1A, DDX5, DPYD, YBX3, FRMD5, SEMA3A, CDCP1, RAB1A, ZNF148, BMAL2, YWHAZ, MKI67, TUBB, S100A9, KDM3A, TPI1, PARP8, PTPN12, EFNA5, EMP1, OSBPL3,
TXNRD1, XPO1, LDHA, PPP2CA, RTN4, ERRFI1, ASPH, BST2, INHBA, RPL23A, BZW1, RRBP1, RPL18, KLF6, CANX, MAP3K2, MARCHF6, TOP2A, IFI16, CD59, RPL32, SOCS5, EHBP1, KRT8, SNX4

Gene list: Sodium Salicylate_Panc 03.27
Sodium Salicylate perturbation in Panc 03.27 cell line (Tahoe Therapeutics)
